Gene set: SAP130 HCT116 knockdown GSE56788
Species: Homo sapiens
Database: Enrichr library RNA-Seq Disease Gene and Drug Signatures from GEO
Study: GSE56788
Set type: genes differentially expressed between conditions of a GEO RNA-seq study
Resource: http://www.ncbi.nlm.nih.gov/geo/

Up-regulated or higher (497):
AARS1, ABCF2, AC010970, ACACA, ACLY, ACOX1, ACSL3, ACTB, ACTN4, ACTR3, ADAM15, ADD1, ADISSP, AEN, AGO2, AHNAK, AKAP1, AKAP12, AKAP13, ALCAM, ALDOA, ANKRD27, ANXA11, AP1S3, AP3S1,
APEX1, APMAP, APP, AREG, ARHGAP18, ARHGAP26, ARHGAP29, ARHGDIA, ARIH2, ARMC10, ARRDC4, ASCC2, ASPH, ATAD3B, ATG3, ATP1A1, ATP2A2, ATP2B1, ATP5MC2, ATP6AP2, ATP6V0B, ATP6V0C, ATP6V0D1, ATXN7L3B, AZIN1,
BAZ1A, BCL9L, BLVRB, BNIP3, BOP1, BZW1, BZW2, C9orf78, CALM3, CALR, CALU, CAMSAP1, CAP1, CAPN1, CAPZB, CAST, CAV1, CAVIN1, CCDC47, CCNB1, CCNE1, CD164, CD44, CD63, CD81,
CDC20, CDCP1, CEP170B, CEP55, CETN2, CHMP1A, CHP1, CIB1, CLDN4, CLIC1, CLUH, CNN2, CNN3, COLGALT1, COTL1, COX15, CPD, CPNE3, CS, CTBP2, CTDSP2, CTNNA1, CTSD, CTTN, CXXC1,
DAP3, DAZAP2, DBI, DBN1, DBNL, DCAF13, DDIT4, DDOST, DDX10, DDX24, DDX39A, DDX5, DHCR7, DIAPH1, DIS3, DKK1, DNAJB6, DNAJC10, DPH1, DRAP1, DSP, DSTN, DUSP5, EBNA1BP2, EEF1A1,
EEF1D, EFCAB14, EFHD2, EIF2A, EIF3C, EIF3CL, EIF3L, EIF4A1, EIF4A3, ELAC2, ELFN2, ELK1, ELOVL1, ENO1, EREG, ERI1, ERRFI1, ESRP1, ESYT1, ESYT2, EXTL3, F2RL1, FAM3C, FASN, FAT1,
FAU, FBL, FDFT1, FGFRL1, FKBP4, FLII, FOSL1, FOXO3, FTH1, FUBP1, G3BP2, GALE, GAPDH, GAPVD1, GART, GDE1, GDF15, GIPC1, GLB1L2, GLRX5, GLUD1, GNA12, GNB2, GNS, GOLGA2P7,
GOLM2, GPI, GPRC5A, GPX4, GRINA, GRK6, GRN, GTF2E2, GUK1, H1-0, HAS3, HECTD3, HELZ, HIPK2, HK2, HLA-C, HMGA1, HMGCR, HMMR, HNRNPAB, HSD17B10, HSP90B1, HSPA1B, HSPA5, HSPA8,
HYOU1, ICE1, IDI1, IER2, IFITM3, IFT57, IGF2BP2, IMP4, IMPDH2, IRS1, ITGA6, ITPRID2, JAK1, JMJD6, JPT1, JUP, KCTD20, KDM1B, KDM3A, KDM5B, KIDINS220, KIF1B, KIF1C, KIF3B, KITLG,
KLF13, KLHL21, KPNA3, KRT18, KRT8, LAMP1, LAP3, LAPTM4A, LBR, LDHA, LDLR, LGALS1, LMNA, LRRFIP1, LRRK1, LSR, LSS, LTBP3, LYAR, M6PR, MACF1, MAF1, MAFK, MAP2K3, MAP3K3,
MAPK6, MAPKAPK2, MAPKAPK3, MAT2A, MBNL1, MED13L, MET, MEX3C, MEX3D, MFN1, MICA, MIF, MLXIP, MPRIP, MSN, MT-CYB, MT-ND1, MT-ND2, MT-ND3, MTAP, MTDH, MTMR12, MTRNR2L1, MTRNR2L12, MTRNR2L8,
MTUS1, MVP, MYC, MYCBP, MYEOV, MYL6, NAP1L1, NARF, NASP, NBR1, NCAPD2, NEMP1, NEU1, NF2, NHERF1, NIBAN2, NIFK, NME2, NOC2L, NOL6, NOMO1, NOMO2, NPC1, NPLOC4, NRBP1,
NSMF, NUP93, NUP98, OAZ1, OCLN, ODC1, ODF2, OGA, OS9, OSBPL8, P4HA1, PABPC1, PAICS, PDCD11, PDIA3, PDIA6, PDK1, PDPK1, PDXDC1, PDZD8, PEA15, PEBP1, PEG10, PEX5, PFDN2,
PFN2, PGAM1, PGAM5, PGK1, PHLDA1, PHLDA2, PHLDB2, PICALM, PIP4K2C, PIP5K1A, PITRM1, PKM, PLEC, PLEKHB2, PLIN3, PNO1, POLD2, POLR1A, POLR1G, POLR2E, PPIB, PPP1CC, PPP1R14B, PPP3CA, PRKCSH,
PRMT5, PRPF4, PRR13, PSAP, PSMA5, PTBP3, PTDSS1, PTP4A1, PURB, PXN, QSOX1, RALY, RANGAP1, RB1CC1, RBM12, RDH10, RESF1, RETREG2, RGS10, RHOC, RNF10, RNF11, RNF145, RNF187, RNMT,
RPL13, RPL13A, RPL28, RPL35, RPL36AL, RPL4, RPLP1, RPN1, RPN2, RPS18, RPS28, RPS5, RRP12, RRP9, RTN4, S100A11, S100A6, SAPCD2, SBF1, SEC11A, SEC24C, SEC61A1, SERF2, SETD3, SFN,
SFPQ, SHC1, SHOC2, SIN3A, SKP1, SLBP, SLC25A22, SLC25A23, SLC25A39, SLC25A5, SLC25A6, SLC2A1, SLC31A1, SLC38A1, SLC38A2, SLC39A6, SLC3A2, SLC4A7, SLC7A5, SMAD3, SMG1, SMG7, SMURF2, SNRPD2, SON,
SPAG9, SPATA2L, SPATS2L, SPRING1, SQLE, SRF, SRM, SRSF1, SRSF2, SSR2, SSU72, STAT3, STIP1, STK40, STRA13, STX3, STYX, SUN1, SYNGR2, TASOR2, TAX1BP1, TCF3, TFRC, TKT, TMEM123,
TMEM131L, TMEM59, TNFRSF1A, TNFRSF21, TOMM40, TOP1, TPI1, TPM2, TPM4, TPT1, TRAPPC2L, TRIO, TRIP10, TSEN34, TTF2, TUBA1C, TUBA4A, TUFM, TXNDC5, TXNRD1, UBC, UBP1, UBQLN4, UBR5, USP15,
USP36, UTP4, VASP, VAT1, VCAN, VCL, VDAC1, VPS13D, WDFY1, WDR3, XPNPEP1, XPO5, XPO6, YARS1, YBX3, YES1, YKT6, ZHX1, ZNF664, ZNF778, ZNFX1, ZYX

Down-regulated or lower (497):
ABHD10 ABLIM1 ACTN1 ADAM9 ADAR ADH5 AGPS AHCY AHCYL1 ALDH1A3 ALDH7A1 ANO1 ANP32E ANTXR1 ANXA1 ANXA2 ANXA3 ANXA6 AP1M2 AP2M1 APEH APLP2 ARF3 ARF6 ARHGAP35
ARID1A ARL6IP1 ARPP19 ASNS ATAD2 ATF4 ATN1 ATP13A3 ATP2B4 ATP5F1B ATP5F1D ATP5MC3 ATP5PB ATP5PD ATP9A ATRX ATXN10 AXL B4GALT5 BCL2L1 BLTP2 BRD2 BTBD1 BTF3 BUB3
C1QBP C5orf24 CAB39 CACYBP CAD CALM2 CAMSAP2 CAPN2 CAPNS1 CAPRIN1 CAPZA1 CBFB CBX1 CBX3 CBX5 CBX6 CCNA2 CCNT1 CCT2 CCT3 CCT4 CCT5 CCT6A CCT7 CCT8
CDH3 CDK1 CDK6 CENPF CFAP97 CGGBP1 CHD4 CHTF8 CLIC4 CLU CMBL CMTM4 CNBP CNOT1 CNOT6 COL12A1 COPG1 CPSF1 CRABP2 CRK CSDE1 CSE1L CSNK1A1 CSNK2A1 CTBP1
CTNNB1 CTSB CYB5B CYC1 CYP24A1 DCAF7 DCBLD2 DDAH1 DDB1 DDX1 DDX17 DDX39B DERL1 DHCR24 DHX30 DHX40 DHX9 DLG1 DLGAP5 DNAJC3 DNAJC9 DNMT1 DOCK1 DPYSL3 DYNC2I2
ECPAS EEF1A2 EEF1B2 EFR3A EFTUD2 EHMT2 EIF1 EIF1AX EIF2AK1 EIF2S3 EIF3A EIF3E EIF4A2 EIF4B EIF4EBP2 EIF4G1 EIF4G2 EIF5A ENAH EPCAM ERMP1 EZR FAF2 FAM120A FANCI
FERMT1 FKBP8 FLNC FOXK1 FOXM1 FTL FUCA2 FUS GANAB GCN1 GDA GFPT1 GLG1 GMFB GNB1 GOLGA4 GOT2 GPD2 GPX1 GRK2 GSTP1 H2AZ1 H3-3B HBS1L HDAC2
HDLBP HECTD1 HINT1 HMGB1 HMGN1 HMGN2 HNRNPA1 HNRNPA2B1 HNRNPA3 HNRNPC HNRNPF HNRNPK HNRNPL HNRNPM HSBP1 HSP90AB1 HSPA4 HSPB1 HSPD1 HSPE1 HSPH1 HUWE1 IARS1 IDE IDH3B
IGF2BP3 ILF3 IMMT INTS1 IPO11 IPO5 IPO7 IPO9 IRAK1 IRF2BPL ITGB4 ITGB5 ITPR3 JPT2 KDELR2 KHDRBS1 KHSRP KIF5B KLK6 KPNB1 KRT19 LAMB1 LDHB LGALS3BP LITAF
LMNB1 LMNB2 LONP1 LRBA LYPLA1 MACROH2A1 MAL2 MALL MALT1 MAPK1 MAPRE1 MCM3 MDH2 MDM2 MEST METAP2 MKI67 MOB1A MRFAP1 MRPL42 MRPS27 MRTO4 MT-ATP6 MT-CO1 MT-CO2
MT-CO3 MT-ND4 MT-ND5 MT-ND6 MT2A MTATP6P1 MTHFD2 MYH14 MYL12A MYO5C NAA50 NACA NARS1 NBN NCAPG NFIC NHLRC2 NIPSNAP1 NPM1 NSD1 NT5E NTSR1 NUCKS1 NUCLEOLIN NUP155
NUP188 NUP205 NUP210 NUP50 NUSAP1 OGDH PABPC4 PAFAH1B2 PAPOLA PARP1 PARP4 PBK PCBP2 PCK2 PDIA4 PDP1 PDS5A PFKL PFKP PFN1 PHGDH PIK3CB PLCB3 PM20D2 POLR2A
PPIA PPP1CA PPP1CB PRC1 PRDX2 PRDX3 PRF1 PRKACB PRKAR1A PRKDC PRPF8 PRRC2A PRRC2B PRRC2C PSAT1 PSIP1 PSMB5 PSMD2 PTBP1 PTGES3 PTK2 PTPA PTPN11 PTPRF PYCR1
PYGB PYGL QARS RAB10 RACK1 RAD21 RAD23A RAI14 RAN RANBP1 RBBP4 RBBP7 RBMX RBPJ RC3H2 RCC2 RCN1 RHOA RPL11 RPL12 RPL15 RPL17 RPL18 RPL22 RPL22L1
RPL23 RPL24 RPL26 RPL29 RPL3 RPL30 RPL31 RPL35A RPL36 RPL37A RPL38 RPL39 RPL5 RPL6 RPL7 RPL7A RPL8 RPL9 RPL9P8 RPRD2 RPS11 RPS12 RPS16 RPS17 RPS2
RPS20 RPS23 RPS24 RPS27A RPS3 RPS3A RPS4X RPS6 RPS7 RPS9 RPTOR RRM1 RRM2 SAP130 SAT1 SCD SCRN1 SELENOI SERBP1 SERINC1 SET SF3B1 SFXN1 SGPL1 SHMT2
SLC1A5 SLC20A1 SLC44A2 SLC7A1 SLF2 SMAD4 SMARCB1 SMARCC1 SMARCE1 SMC1A SMC2 SMC4 SNRNP200 SNX5 SOX4 SOX9 SPIN1 SPR SPTAN1 SPTBN1 SQSTM1 SREBF1 SRP68 SRSF6 SSH1
SSRP1 STARD7 STOML2 SUMO2 SUPT16H SYMPK SYTL3 TAF15 TAGLN2 TAOK1 TBC1D9B TBCD TBL1XR1 TCAF1 TCF25 TECR TFDP1 TGM2 TLE5 TMBIM6 TMEM106C TMPO TNPO1 TNS3 TNS4
TOMM20 TOMM34 TOP2A TP53 TPM3 TPR TRAP1 TRIB3 TRIM25 TRIM28 TRIOBP TSC22D1 TSPAN3 TUBA1B TUBB TUBB4B TYMS UBASH3B UBB UBE2H UBE2J1 UBE2K UBE2V2 UBE2Z UBFD1
UQCRB UQCRC1 UQCRC2 USP11 USP22 USP5 VARS1 WDR18 WSB2 XPO4 XRCC5 XRCC6 YAP1 YBX1 YME1L1 YWHAB YWHAE YWHAZ ZMPSTE24 ZMYM4 ZMYND11 ZWINT
